Organism: Homo sapiens
Source: CM4AI KOLF21J CRISPRi Gene Perturbation Atlas, Harmonizome

Up-regulated genes (250):
RP1, DMRTC1, PDYN, ZNF592, NDUFB9, FMO2, DRD2, SELENOP, LCP2, NAP1L5, POTEJ, CYTH4, NLRC5, MUC1, ESPNL, SHC4, SBSPON, GNGT2, FCGR3B, ACR, EXOC2, KIAA0930, RGS11, OR56A4, UPK3BL2,
FCRL2, NUDT15, SRL, DAPL1, PRB4, KIF12, MRPS7, WDR64, AFP, SKOR2, TMEM71, ZBTB42, FUT3, CYP4A11, VIT, IGIP, LRRC36, SPACA5, TNFRSF10B, ENDOU, FBXO6, XKR6, LARGE1, TTLL2, RXFP1,
ACTL10, B3GNT9, TAF5L, PLD3, S100A14, RBP4, MRPS35, LMX1B, MAG, CCSER1, GPR52, LRRC61, C17orf78, CCNL1, PLCXD3, CIBAR2, DDN, NEUROD1, CALCA, FHDC1, FAM3D, PSMD2, C5AR1, ABCG5, TNFRSF8,
ELOVL4, SCNN1D, CCL5, ZC3H11B, THSD1, APOH, RFT1, CYP3A43, MEIOSIN, KLF2, CHRM1, PPP1R3G, SLC46A2, SMIM41, PCDHA5, PMP2, TMEM178A, SERPINI2, KCNA7, BMP5, NOP58, HBM, ZFP57, SLC39A5, PSMA8,
PLEK2, ANXA8, GPAT2, YY2, MMP24, VAV1, ODC1, SEPTIN8, DOCK5, MOG, ISLR, TOMM70, TUBB8, TPBGL, RUMY3, COL6A5, TMEM82, EFCAB3, ELOVL2, HAMP, OCLN, PARL, AOC1, ADGRL3, TRIM66,
RAB35, DYTN, CELF6, MPL, SH2D4B, LBX2, PF4V1, LDHC, FPR2, RTN4RL1, SPX, DPEP2, EIF4B, CCNA1, NWD1, MFAP5, GIMAP8, SLC2A9, MEI1, ZNF17, TNKS, XCL1, DBH, ERMN, TAS2R1,
PRRG2, ZMAT1, PENK, CDH19, SIX5, GP5, ADRA1B, TGFB2, CEACAM20, HMCN2, TLDC2, PPP4R3B, UMOD, GOLGA6L10, IZUMO1, CLEC4C, IQGAP1, RNF43, KCNK9, RGCC, IL36G, CALHM2, TBC1D3L, KCNK4, FUT8,
CXCR5, CRYBB2, HJV, ANKRD61, CD14, PTPN14, RFC5, GATA3, GJB4, ACP7, SDR16C5, GATAD2A, CTNNA2, ATP6V1G2, TSPAN4, GALE, ZNF593OS, MARCHF6, CELA3A, GPR75, SYT12, H3-5, SSH3, DEFB134, TMEM275,
AKNAD1, S1PR5, FOXJ1, TMPRSS11E, GJC2, TEX11, KISS1, C16orf54, SHROOM1, RAB36, MYO18B, PIGW, SCD, ANKRD23, MB, MOS, ZNF892, RHBDD2, CCNI2, TMEM59L, ARRDC5, ARL13A, DNAJB7, GRXCR2, RPAP2,
RRAD, SLC22A1, OR2AG2, SLC5A7, SERTM2, CCR9, TTC22, SLC25A41, LACTBL1, CES4A, CAPN2, VSIR, MFAP4, TSC22D1, TMEM74, ASZ1, STOML3, PDE6A, TEKT5, APOA2, NTSR2, CCL24, ZNF541, RLBP1, IL18R1

Silenced gene: CELSR2
